Organism: Homo sapiens
Source: Enrichr library LINCS L1000 Chem Pert
Set type: genes differentially expressed after treatment with a drug or compound
Resource: https://clue.io/

Up-regulated or higher (54):
ACAA2, DNASE2, IRF1, ASB4, NR0B2, TBC1D1, ALG12, ATP2B1, EXT1, CRBN, FBXO24, H2BC8, ANP32A, FRZB, DNAJC6, CYLD, CAP2, LOX, DRD1, TALDO1, ITCH, ATN1, ETF1, DCAF6, CCL11,
ADAP1, NPRL3, UBR7, CDC14A, LDOC1, FLNA, MLEC, CLN5, AGL, ATF5, OGT, ADCY9, COPZ1, CREBL2, ARMH3, CAB39, SOS2, INF2, EPHA3, TANC2, FRMPD1, CREB1, JMJD7, COLGALT2, FGFR4,
KBTBD2, KIF15, CD44, PTGDR

Down-regulated or lower (37):
- ABHD6 (abhydrolase domain containing 6, acylglycerol lipase)
- ACKR4 (atypical chemokine receptor 4)
- ACO2 (aconitase 2)
- ACSBG1 (acyl-CoA synthetase bubblegum family member 1)
- ADCK2 (aarF domain containing kinase 2)
- ADD3 (adducin 3)
- APOA1 (apolipoprotein A1)
- ARHGAP15 (Rho GTPase activating protein 15)
- ASCC3 (activating signal cointegrator 1 complex subunit 3)
- ATF4 (activating transcription factor 4)
- ATP2A3 (ATPase sarcoplasmic/endoplasmic reticulum Ca2+ transporting 3)
- AURKA (aurora kinase A)
- AZI2 (5-azacytidine induced 2)
- BMP7 (bone morphogenetic protein 7)
- CALY (calcyon neuron specific vesicular protein)
- CARMIL1 (capping protein regulator and myosin 1 linker 1)
- CASP10 (caspase 10)
- CEP85 (centrosomal protein 85)
- CIB2 (calcium and integrin binding family member 2)
- CLDN7 (claudin 7)
- CTTN (cortactin)
- DCAF13 (DDB1 and CUL4 associated factor 13)
- DHRS2 (dehydrogenase/reductase 2)
- DOHH (deoxyhypusine hydroxylase)
- DPY19L2P2 (DPY19L2 pseudogene 2)
- EHMT1 (euchromatic histone lysine methyltransferase 1)
- EPHB2 (EPH receptor B2)
- ETHE1 (ETHE1 persulfide dioxygenase)
- FASN (fatty acid synthase)
- GYG2 (glycogenin 2)
- HHEX (hematopoietically expressed homeobox)
- IER3IP1 (immediate early response 3 interacting protein 1)
- KNOP1 (lysine rich nucleolar protein 1)
- PSMC6 (proteasome 26S subunit, ATPase 6)
- SLC35F2 (solute carrier family 35 member F2)
- TFAP2A (transcription factor AP-2 alpha)
- ZNF862 (zinc finger protein 862)

Set: CPC016 A549 24H-fk 888-10.0
